Organism: Mus musculus
Source: Enrichr library Gene Perturbations from GEO
Set type: genes differentially expressed after knockdown, knockout, mutation or overexpression of the named gene
Resource: http://www.ncbi.nlm.nih.gov/geo/

Up-regulated or higher (295):
1600010M07Rik, 4921525O09Rik, 4933431E20Rik, 5830411K21RIK, 6330407A03Rik, 9030607L20Rik, 9430034N14Rik, A130010C12Rik, A130040M12Rik, A230058F20Rik, Adamdec1, AI607873, AI661384, AI790276, Prg3, Akap12, AL023051, Alox15, Arg1, Arg2, Arhgef37, Asb17, Asprv1, Atf3, AU015263,
AU018740, BC023105, BC035044, Bcl11b, Bex2, Bex6, Btg1, C1s1, C77534, C77626, C79946, Ccl3, Ccl5, Ccr2, Ccr7, Cd14, Cd2, Cd300ld, Cd3g, Cd48, Cd69, Cd74, Cdh1, Clca1, Clec10a,
Clec4d, Cmpk2, Cnn3, Col18a1, Cox6a2, Cpa3, Csprs, Cxcl10, Cxcl2, Cyp4b1, Cysltr1, D15Wsu126e, D1Ertd564e, D2Ertd173e, D430019H16Rik, Daxx, Ddit4, Ddx3y, Ddx60, Dntt, Dusp1, E330020D12Rik, E430014B02Rik, E430024C06RIK, Egr2,
Eif2s3y, Enpep, Epb41l5, Ephx2, Epx, Ermap, F13a1, Fam169a, Fam25a, Fcrla, Fgl2, Fn1, Fndc4, Fos, Fosb, Foxh1, Gadd45a, Gadd45g, Garem1, Gbp10, Gbp3, Gbp6, Gjb2, Glo1, Gm10482,
Gm11772, Gm19696, Gm20559, Gm36723, Gm38457, Gm5879, Gna14, Gpr155, Gpr174, Gpr18, Gpr35, Gpr65, Gria3, Gvin1, Gzma, H19, H2-Aa, H2-Eb1, H2-Q10, H2-T11-ps, H2-T24, Hba-x, Hbb-bh1, Hcar2, Hes1,
Homer1, Hpse, Hsd11b2, Hsh2d, Hspa1a, Hspa1b, Icos, Ier3, Ifi202b, Ifi204, Ifi205, Ifi209, Ifi213, Ifi27, Ifi27l2a, Ifi44, Ifit1, Ifit1bl1, Ifit3, Ifng, Igha, Igkv6-23, Igkv8-30, Igtp, Iigp1,
Il17rb, Il1b, Il31ra, Il7r, Irf7, Irf8, Irgm1, Irgm2, Isg15, Itgax, Itgb7, Jchain, Jun, Junb, Kdm5d, Klf2, Klf4, Klra17, Klra2, Klrd1, Klre1, Kmo, LOC100038947, LOC100505027, LOC381765,
LOC432459, LOC433197, LOC665506, LOC73899, Lpxn, Lratd2, Ly6d, Mcpt8, Mcub, Mdk, Met, Mir22hg, Mns1, Pfn2, Ms4a4b, Ms4a4c, Ms4a6b, Ms4a6c, Mt2, Mx1, Mx2, Nfkbiz, Niban3, Nt5dc2, Nxpe4,
Oas1a, Oas2, Oasl1, Oasl2, Osm, P2ry10, P4ha2, Padi2, Padi3, Pafah1b3, Parp14, Parp9, Pawr, Pdgfrb, Pfkfb4, Phf11d, Pim1, Plac8, Plscr2, Plvap, Pmaip1, Pou2af1, Prdx6, Prg2, Cap1,
Ptgds, Ptgs2, Ptpro, Rag1, Rbm45, Rgs1, Rgs10, Rgs9bp, Ripply3, Rnase6, Rnf128, Zfp36, Rpgr, Rtp4, S1pr5, Samhd1, Scart1, Scin, Septin4, Serpinb2, Sft2d3, SIGLEC5, Sirpb1a, Slc12a5, Slc30a10,
Slc35d3, Slc38a5, Slc39a4, Slfn8, Smim48, Snhg3, Socs3, Spib, Srsf12, St8sia6, Stat1, Stfa2l1, Stx11, Stx3, Sycp2, Tbx21, Tcstv6a, Tent5a, Tgfbi, Thy1, Tifa, Tifab, Tlcd5, Tmem87a, Tnfrsf25,
Tpm4, Trat1, Trgv1, Trgv3, Trgv4, Trim30a, Trim34a, Trps1, Tspan6, Tspo2, Tubb2b, Ublcp1, Usp11, Usp18, Uty, Vwce, Xlr4c, Zfp105, Zfta, Zscan29

Down-regulated or lower (305):
1500009L16Rik, 1810073O08Rik, 2610027H17Rik, 2700099C18Rik, 2900006B11Rik, 4833403J16Rik, 4930438A08Rik, 4930519L02Rik, 4933431K14Rik, 5033430I15Rik, 5730409E04Rik, A030001D16Rik, A130009I22Rik, A330075M08Rik, A830091E24, Abca13, Abcc3, Abhd8, Adgrg3, Adgrl4, Adss1, Afap1l1, Afp, AI956758, Akip1,
Alas2, Alox5, Ankrd63, Anxa3, Apobr, Apoe, Apol11b, Apol8, Arhgef39, Arhgef5, Armcx1, Arrb2, Axl, B3galnt1, Bank1, Blvra, C1qa, C1qb, C1qc, C3, Cadm1, Cadps2, Camp, Camsap3, Card10,
Cbr2, Cbr3, Ccdc112, Ccnb1ip1, Ccnd1, Ccno, Ccp110, Cd163, Cd177, Cd209f, Cd209g, Cd34, Cd5l, Cd68, Cdc25b, Cdcp1, Cdkn1c, Cdkn3, Ceacam2, Cfp, Chi3l1, Chp2, Ckb, Cldn12, Clec4a2,
Clnk, Cmbl, Col14a1, Col16a1, Col4a2, Coxfa4l3, Crtap, Csgalnact1, Ctla2a, Ctla2b, Ctsb, Cyb561, Cyp2j6, D13Ertd37e, D630039A03Rik, Dcaf12l1, Ddx4, Dipk1b, Dmxl2, Dpy19l3, Dram1, Dusp4, Ear12, Ecscr, Entpd4,
Hlf, Ephx1, Exoc3l, Exph5, Fam171b, Fbp1, Fcer1g, Fcgrt, Fcna, Fkbp9, Fpr2, Gca, Gch1, Glis3, Gm14326, Gm20161, Gm4274, Gpr84, Gpsm2, Gsdme, Gstk1, Gstt1, Gucy1a1, H1f4, Hba-a2,
Hbb-b1, Hcfc1r1, Hdgfl3, Hk3, Hmga2, Hmox1, Hoxb5os, Hp, Hpgd, Ifitm6, Ift140, Igf1, Igsf6, Il18, Immp2l, Inka1, Irf6, Itgam, Itgb5, Itih5, Itpripl2, Jdp2, Kcnj10, Kctd12b, Kctd17,
Lcn2, Lgals3, Lgmn, LOC100504348, Lockd, Lonrf3, Lpl, Lrg1, Ltb4r1, Ltbp3, Ltf, Ly75, Lyz2, Macrod1, Maf, Mageh1, Mamdc2, Marveld2, Mcemp1, Mctp1, Med9os, Megf8, Meis1, Mertk, Mindy4,
Mir1931, Mlf1, Mmp8, Mmp9, Mn1, Mpzl1, Mrc1, Mrgpra2a, Msra, Naglu, Naprt, Nbea, Ncf4, Ndnf, Nedd4, Neurl1b, Ngp, Nhsl2, Npl, Ear2, Nucb2, Nudt12, Ociad2, Olfml2b, Olr1,
Orm1, Osbpl1a, P3h3, Padi4, Pde2a, Pdgfc, Pdp1, Pdzk1, Pglyrp1, Pglyrp2, Phldb2, Pilrb1, Pkp4, Plbd1, Pld3, Plscr4, Ccn3, Poglut3, Pparg, Ppip5k1, Ppp1r26, Pram1, Prnp, Prom1, Prxl2b,
Ptgir, Ptgs1, Ptpn3, Pmp22, Rab38, Rasl11b, Rassf6, Rbp1, Rbpms2, Reno1, Rhou, Rnase4, Ro60, S100a11, Scaper, Sdsl, Selenbp1, Selenop, Selp, Septin5, Serpinb6a, Spic, Shroom4, Slc11a1, Slc12a2,
Slc15a2, Slc18b1, Gda, Slc36a4, Slc40a1, Slc48a1, Slc67a2, Slc6a15, Slc6a20a, Slc7a8, Slco2b1, Slco4c1, Smug1, Smyd2, Snx24, Snx7, Spns2, Spsb4, Stab2, Stard8, Sult1a1, Tbxas1, Tex15, Tgm2, Tha1,
Timd4, Tjp1, Tjp2, Tle6, Tmbim1, Tmem141, Tmem176b, Tmem26, Tmem45a2, Tmem98, Trem3, Treml4, Treml6, Trf, Trim47, Triqk, Trpc6, Tspan4, Ttc8, Tuba8, Vcam1, Vdr, Vegfc, Vstm4, Vwf,
Wfdc21, Wwp1, Xkr6, Zfp532, Zmpste24

Set: Zbtb7a KO mouse GSE41839 sample 2380
Study: GSE41839
